Gene set: CPC016 A549 6H-fenobam-10.0
Species: Homo sapiens
Database: Enrichr library LINCS L1000 Chem Pert
Set type: genes differentially expressed after treatment with a drug or compound
Resource: https://clue.io/

Up-regulated or higher (151):
AAGAB, ACAA2, ACD, ACLY, ACTL7A, ADD3, ADRA1A, ARHGAP11A, ARID4B, ATP1B1, BLTP2, BRD3OS, BTF3P11, CA3, CCDC86, CCL2, CCND1, CCNE2, CD4, CDH3, CEP76, COPS7B, CPD, CTSL, CXCR4,
CYP2W1, DBI, DCAF11, DICER1, DTNA, DUSP6, DYNC1LI2, EHD2, EI24, ETF1, ETS1, EXT1, FASTKD5, FBXO9, FRMPD1, GLUL, GNPAT, GPATCH8, GSAP, HAVCR1, HNRNPA3, HSPA1L, HSPG2, HUNK, HUS1,
ID4, IGF1R, IGFALS, IGHM, IGHMBP2, IGKC, IL13RA1, IL16, IL22RA1, IL6ST, INF2, ING1, INTS9, ITCH, ITGA2B, ITGB1BP1, ITGBL1, JMJD7, JUN, KAT8, KATNA1, KCNA3, KCND3, KCNJ12, KCNJ5,
KCNK5, KDM4A, KDM5B, KIF18B, KIF22, KNG1, LILRB3, LMO4, LOX, LRPAP1, LSM14A, MAB21L1, MAP2K2, MEIS3P1, MLEC, MOCS2, MRM1, MT1G, MYCBP2, NBR1, NCR3, NEU2, NOS2, NOTCH2, NPHP4,
NPR1, NPRL3, NPTN, NR2E3, NR4A3, NRF1, NRP1, NRXN2, NSUN6, NUDT18, OAS1, ORC1, P2RY2, PATJ, PCBD1, PCNA, PHKA1, PIP, PIP4K2A, PLCE1, PPFIBP2, PPIA, PPIC, PPP1CA, PRDM5,
PREPL, PRPSAP2, PRR14, PTPN22, QKI, RBKS, SEC63, SOS2, SQOR, TAF4, TALDO1, TANC2, TAPBPL, TBC1D1, TBX2, TCEAL4, TM4SF1, TOX4, TRAM2, UBR7, USP15, WASHC3, WSB1, XK, YIPF1,
ZWINT

Down-regulated or lower (106):
- ABCA2 (ATP binding cassette subfamily A member 2)
- ABHD5 (abhydrolase domain containing 5, lysophosphatidic acid acyltransferase)
- ABLIM1 (actin binding LIM protein 1)
- ADCK2 (aarF domain containing kinase 2)
- ADCY2 (adenylate cyclase 2)
- ADGRB3 (adhesion G protein-coupled receptor B3)
- ADPRH (ADP-ribosylarginine hydrolase)
- AIMP2 (aminoacyl tRNA synthetase complex interacting multifunctional protein 2)
- AKR1C1 (aldo-keto reductase family 1 member C1)
- AOX1 (aldehyde oxidase 1)
- AP3S2 (adaptor related protein complex 3 subunit sigma 2)
- APOC4 (apolipoprotein C4)
- ARHGAP25 (Rho GTPase activating protein 25)
- ARMH3 (armadillo like helical domain containing 3)
- ARTN (artemin)
- ASAP3 (ArfGAP with SH3 domain, ankyrin repeat and PH domain 3)
- ASGR2 (asialoglycoprotein receptor 2)
- ASMTL-AS1 (ASMTL antisense RNA 1)
- ATP2A3 (ATPase sarcoplasmic/endoplasmic reticulum Ca2+ transporting 3)
- ATP5PD (ATP synthase peripheral stalk subunit d)
- ATP6V0A2 (ATPase H+ transporting V0 subunit a2)
- ATPAF2 (ATP synthase mitochondrial F1 complex assembly factor 2)
- B3GAT1 (beta-1,3-glucuronyltransferase 1)
- B4GALT3 (beta-1,4-galactosyltransferase 3)
- BABAM2 (BRISC and BRCA1 A complex member 2)
- BBX (BBX high mobility group box domain containing)
- BIN1 (bridging integrator 1)
- BLK (BLK proto-oncogene, Src family tyrosine kinase)
- BRCA2 (BRCA2 DNA repair associated)
- BTBD7 (BTB domain containing 7)
- C9 (complement C9)
- CACNB1 (calcium voltage-gated channel auxiliary subunit beta 1)
- CALM1 (calmodulin 1)
- CASP10 (caspase 10)
- CCDC33 (coiled-coil domain containing 33)
- CCDC92 (coiled-coil domain containing 92)
- CCL5 (C-C motif chemokine ligand 5)
- CD24 (CD24 molecule)
- CDH2 (cadherin 2)
- CEACAM5 (CEA cell adhesion molecule 5)
- CEBPE (CCAAT enhancer binding protein epsilon)
- CEP135 (centrosomal protein 135)
- CHD3 (chromodomain helicase DNA binding protein 3)
- CHI3L1 (chitinase 3 like 1)
- CHKA (choline kinase alpha)
- CIB2 (calcium and integrin binding family member 2)
- CNTNAP1 (contactin associated protein 1)
- COL8A1 (collagen type VIII alpha 1 chain)
- CRYZ (crystallin zeta)
- DDX19A (DEAD-box helicase 19A)
- DENR (density regulated re-initiation and release factor)
- DEPDC5 (DEP domain containing 5, GATOR1 subcomplex subunit)
- DHRS2 (dehydrogenase/reductase 2)
- DIAPH1 (diaphanous related formin 1)
- DKFZP547G183
- DNAJC16 (DnaJ heat shock protein family (Hsp40) member C16)
- DNAJC22 (DnaJ heat shock protein family (Hsp40) member C22)
- DNAL4 (dynein axonemal light chain 4)
- DOK2 (docking protein 2)
- DSCR4 (Down syndrome critical region 4)
- DYNC2LI1 (dynein cytoplasmic 2 light intermediate chain 1)
- EHD1 (EH domain containing 1)
- EHMT1 (euchromatic histone lysine methyltransferase 1)
- EIF1AX (eukaryotic translation initiation factor 1A X-linked)
- EIF1B (eukaryotic translation initiation factor 1B)
- EIF4A1 (eukaryotic translation initiation factor 4A1)
- ERG (ETS transcription factor ERG)
- ESRRA (estrogen related receptor alpha)
- FAM163A (family with sequence similarity 163 member A)
- FAM215A (family with sequence similarity 215 member A)
- FBXW4P1 (F-box and WD repeat domain containing 4 pseudogene 1)
- GABRA4 (gamma-aminobutyric acid type A receptor subunit alpha4)
- GATA2 (GATA binding protein 2)
- GDI2 (GDP dissociation inhibitor 2)
- GHITM (growth hormone inducible transmembrane protein)
- GNA11 (G protein subunit alpha 11)
- GOLGB1 (golgin B1)
- GP2 (glycoprotein 2)
- GYPA (glycophorin A (MNS blood group))
- HADHB (hydroxyacyl-CoA dehydrogenase trifunctional multienzyme complex subunit beta)
- HCG4 (HLA complex group 4)
- HDGFL3 (HDGF like 3)
- HEG1 (heart development protein with EGF like domains 1)
- HIKESHI (heat shock protein nuclear import factor hikeshi)
- HNRNPH2 (heterogeneous nuclear ribonucleoprotein H2)
- MMP2 (matrix metallopeptidase 2)
- PRB1 (proline rich protein BstNI subfamily 1)
- PSMC6 (proteasome 26S subunit, ATPase 6)
- PTGS1 (prostaglandin-endoperoxide synthase 1)
- PUM2 (pumilio RNA binding family member 2)
- PVRIG (PVR related immunoglobulin domain containing)
- RAB11B (RAB11B, member RAS oncogene family)
- RAB27A (RAB27A, member RAS oncogene family)
- SBSPON (somatomedin B and thrombospondin type 1 domain containing)
- SOX4 (SRY-box transcription factor 4)
- SPX (spexin hormone)
- TNFRSF4 (TNF receptor superfamily member 4)
- UBE3B (ubiquitin protein ligase E3B)
- ZNF79 (zinc finger protein 79)
- ZNF862 (zinc finger protein 862)
- ZNF91 (zinc finger protein 91)
- ZNHIT2 (zinc finger HIT-type containing 2)
- ZSCAN12 (zinc finger and SCAN domain containing 12)
- ZSCAN16 (zinc finger and SCAN domain containing 16)
- ZYX (zyxin)
- ZZEF1 (zinc finger ZZ-type and EF-hand domain containing 1)
